# PRKAA2 knockdown 96h A375

Organism: Homo sapiens
Source: Enrichr library L1000 Kinase and GPCR Perturbations
Set type: genes differentially expressed after knockdown, knockout, mutation or overexpression of the named gene
Resource: https://clue.io/

Up-regulated or higher (300):
SOX14, USP22, HAO1, RPL3, ARL15, PTGS2, DDX47, AKIRIN2-AS1, CACNA1B, TRMT1, RBP3, ADRB1, MYH15, PI4K2A, CARF, PPP4R4, PRG3, EEA1, FAM215A, P2RX3, RRP12, ARHGEF1, HNRNPR, ERICH1, NOP16,
GPATCH4, GJB3, CCT2, PPBPP2, DOP1A, LRRC19, SCN11A, FOXD3, SETD2, ZNF81, PHLDB1, HTR7, HES2, PAX7, GFM1, AFDN, CCR6, MIR600HG, ZBTB35, RNF17, HNRNPM, PLAAT2, CDH22, ACTG1, RACK1,
TAF5, POLRMT, MYB, KRT16, SNTG2, ACSL6, GZMB, SIGLEC8, KCNA10, CDK20, APEX1, ARIH1, ANKS1B, ZBTB40, LOC51145, RANBP17, UTS2, PCDHGC3, GPX5, SEC63, LOC100294145, ADGRL1, SLC1A6, CRISP1, TGS1,
COL19A1, ING1, KIAA0509, H2AP, ZNF93, TNFSF9, CSRNP2, EFL1, USP49, EDDM3A, BRD7P3, APC2, QRSL1, STX6, FOXK2, H2BC11, KBTBD4, ARHGAP17, CAPN10, NSUN7, DOHH, ADSL, RUSC2, PDYN, OVOL1,
WDCP, UCP3, H2AC16, OR7E24, ADRA1B, CACNA1I, LOC92249, LMAN1L, ZNF589, BHLHE40, RAB40C, GP2, NFKBIB, EEF2, GHRH, HTR6, LY6G6E, HTR4, RXFP3, OR11A1, OR2F1, TCF20, IL18BP, VIPR2, KCNAB1,
GUCY1B1, CRYBB2, RS1, C19orf53, DKFZP434C153, YRDC, CBX8, RPL35, PSMA6, CD180, GTPBP10, ERC1, SLC2A4, ADGRB1, RABGGTB, TMEM40, PCDH11X, H2AC15, IGSF9B, CLEC16A, CCR9, KIF17, PRKCG, KLHL29, TKFC,
ARHGAP35, BNC1, TAOK2, RGS19, EPHB3, MAPK4, MBL1P, PPIAL4A, CDK8, MYLK3, KIAA1654, FSHR, MARK4, YIPF2, ZNF132, HRH4, PTGIS, PRPF40A, EMC1, NOP2, NOVA2, RAI14, CD300C, KCNJ13, HAND2,
FAM124B, PCYT1B, THPO, LOC100130354, RIC8B, FOXO4, OR7C1, SIX5, RNF208, ADAMTSL4, QTRT1, ENTREP2, ANXA10, KIAA0586, AKAP5, OR7A10, NCLN, H2AC14, NECTIN1, KIF3C, POGK, PCDHGB6, VDAC1, PTK2, RCE1,
KLF17P1, ROBO1, BMP4, COL11A2, SPIN2A, HARS1, ARMH3, TONSL, ZNF43, IFNA6, AVPR2, HRH3, HES1, TMEM74B, WSCD2, ENTPD7, OR10H2, CYP4A22, NFKBIE, DLGAP2, KSR1, CRKL, SLC9A1, AVPR1A, TRMT9B,
C5AR2, TUBB7P, DUOX1, RPA4, DNAJC28, PDE6B, PRR15L, CCDC134, MYO7A, HLA-DOA, MSH4, GRIK5, FAM110D, EPB41, LOC646934, CCL1, TGFB1, ARHGEF11, FLT1, POLL, DDX23, RPUSD2, SPR, MAPK8IP1, FUT5,
FZR1, TAF7L, SMG1, PPP2R5D, ZBTB6, SOCS1, LOC220077, WFDC8, RAD21L1, CRLF2, AGAP2, SPATA31F2P, MCFD2, SLC19A4P, DDX42, MTRF1, MRPS30, LATS1, ATP2B3, DOC2A, MLXIP, LTB4R2, DHRS12, NPVF, MSI1,
URB1, NUDT18, LGI1, MEF2A, TNPO2, EOGT, XCR1, PRAMEF12, ERF, BTBD7, MTHFSD, TGFA, EGLN2, PRSS22, CA7, DYRK1B, HNF4G, PDE12, PCDHA3, MAGEC3, FCGR1A, FAM13C, PLA2R1, MPPED1, KDSR

Down-regulated or lower (300):
ABLIM1, ACADS, ADAM29, ADAM5, AGBL5, AGER, AGFG2, AHNAK2, ALDH3A1, ANXA7, APBA1, APBB3, APOL5, ARFGAP2, ARHGEF4, ARID4A, ASAP3, ATAD2B, ATP6V0D1, AUNIP, AZGP1P1, B3GNT1, BAG5, BCAS3, BIN3-IT1,
C2CD5, C8B, CARHSP1, CAVIN2, CCDC9, CCNI, CDC27, CDK13, CEACAM3, CEACAM8, CERS4, CHCHD7, CHPF, CHRM2, CLDN10, CLEC2B, CNOT1, COA1, COG4, COPS6, COPS8, CORO1C, COX16, COX5B, CPNE6,
CPS1-IT1, CRBN, CREB3L1, CRYAB, CT55, CUL5, CXCL8, CYCS, CYP2C9, CYP3A7, CYP4F3, DAPK2, DENND4B, DIDO1, DPY19L1P1, DPY19L4, DRG1, DSG2, DST, DYNC1LI2, EFEMP2, EMSY, EPB41L2, ETV3, EWSR1,
FAM66D, FBXO11, FCAR, FCER1A, FKBP2, FLNC, FOSL2, FOXN2, FPR1, GABARAP, GABPB1, GGCX, GNPDA1, GOLGA2, GPM6A, GPR15, GREB1, GTPBP4, HIF1A, HIPK3, HLA-DRB4, HMGN5, HNF1B, HNRNPK, HOXA10,
HSPA12A, ICOSLG, IDE, IFIT5, IFRD1, IFT38, IL19, IL1RAPL2, INE1, INTS3, IRAG2, ITGAM, ITPK1, ITSN2, KCNG2, KCNJ10, KCNK7, KCNMA1, KCNQ1, KHDRBS1, KIFC3, KLC1, KLHL22, KLKB1, KNTC1,
KRT37, KRT38, KRTAP5-8, LGALS1, LGALS14, LIF, LILRA5, LIN7B, LOC100131532, LOC100506162, LOC100507284, LOC644450, LOC647070, LPO, LRCH1, LRRC36, LRRN3, LSM5, LYRM9, MAN1A2, MAP3K19, MAP3K9, METRN, MKRN2, MOB4,
MPP3, MPV17, MRPL17, MSL2, MTMR4, N4BP2L1, NAGK, NBR1, NCAPH2, NDUFA9, NFATC3, NINJ1, NME8, NOTCH2NLA, NRG2, NSUN5, NTRK3, OR1A1, OR1G1, OR5I1, ORMDL2, OXT, P4HA2, PAIP2B, PAPOLG,
PDE4C, PDHA1, PDPR, PEX19, PF4, PFKFB1, PIGC, PIGN, PIN1, PITPNA, PKN2, PLAAT1, PODXL, POLQ, PPP1R2, PRAMEF10, PRDM2, PRKCE, PRPH, PRR11, PSMD14, PTCD2, PTGES3, PTN, QSOX1,
RAB6A, RABL3, RAF1, RECK, REEP5, RHO, RPL36AL, RPL39, RPN1, RPS15A, RPS24, RUFY3, SAR1A, SCAMP2, SCIN, SEC61A2, SERPINB6, SF3A3, SLC12A3, SLC16A8, SLC25A16, SLC2A1, SLC2A8, SLC35F6, SLC4A8,
SLC5A2, SLC6A2, SLC6A4, SLC9D1, SLITRK5, SLURP1, SMC5, SMR3B, SNRPG, SPP2, SRR, SRRM1, SRSF3, SRSF7, SSBP1, STAG3L1, STARD8, STAT5B, STOML1, SYNGR3, TAAR3P, TAF5L, TBR1, TEX10, THOC5,
TMCO1, TMEM127, TMEM50A, TMEM97, TNFSF8, TOM1, TOP1, TPH1, TPK1, TRA2B, TRIM62, TRIM66, TRPC2, TSC22D2, TSC22D4, TSNAX, TSPAN4, TSR1, TTC28, TTR, TUBA1B, TYW1, UBA7, UBE2NL, UBOX5,
UQCR10, UQCRQ, USP7, UTP11, VANGL1, VAPB, VBP1, VCP, VPS53, WAS, WASHC3, WDR37, WDR83OS, XPA, YBX2, YBX3, ZC2HC1C, ZEB1, ZMIZ2, ZNF212, ZNF410, ZNF507, ZNF711, ZNF747, ZNHIT1
